GSE193258,GSE193259 5 V 14 OSIMERTINIB HUMAN
Homo sapiens, Enrichr library RummaGEO DrugPerturbations 2025

Study: GSE193258, GSE193259
Set type: genes differentially expressed after treatment with a drug or compound
Resource: https://rummageo.com/

Up-regulated or higher (834):
ABCA7, ABCB7, ABCC4, ABCC9, ABL2, ABRAXAS1, ACAD10, ACADS, ACBD5, ACIN1, ACSM3, ACTR10, ACVR1, ADGRG6, ADTRP, AFF1, AFF4, AGO4, AHNAK2, AHR, AJUBA, AKAP3, AKAP9, AKNA, AKR1E2,
ALAD, ALCAM, ALG6, ALPK3, AMIGO2, ANKDD1B, ANKRD13C, ANKRD18A, ANKRD44, ANO2, ANOS1, ANTXR2, ANXA1, ANXA4, AOAH, AOC2, AOX1, AP1G2, APBA2, APEX1, APLP2, APOL1, APP, APPL2, ARFGEF1,
ARHGAP24, ARHGAP42, ARHGEF26, ARHGEF9, ARID5B, ARMH1, ARPC1B, ARSA, ARSD, ARVCF, ASL, ASNS, ASPH, ASXL1, ATF7, ATG14, ATL1, ATP11C, ATP2A1, ATP6V1C1, AZGP1, B3GALT5, B3GNT6, BAZ1A, BAZ2B,
BCAS3, BCL11A, BCL11B, BCL2L13, BCL2L15, BCL7A, BCO1, BCOR, BDH2, BDNF, BEX3, BICC1, BMF, BMP1, BMPR2, BNC2, BORCS6, BRCC3, BRWD3, BTG3, BTN3A2, C12orf75, C14orf119, C14orf93, C1orf105,
C1RL, C1S, C21orf91, C4orf33, CAMSAP1, CARD16, CASD1, CASK, CAVIN2, CC2D1B, CC2D2A, CCDC14, CCDC71L, CCNG1, CCNI, CCZ1B, CD24, CD47, CD70, CDH15, CDHR2, CDK4, CDX2, CEMIP2, CERT1,
CES2, CFAP126, CFAP251, CFH, CFL2, CFLAR, CGNL1, CGREF1, CHD7, CHD8, CHFR, CHIC1, CHMP4C, CHMP5, CHURC1, CKB, CLDN3, CLDN4, CLIP4, CNKSR3, CNNM1, CNST, CNTNAP1, CNTNAP2, CNTROB,
COL17A1, COL18A1, COL21A1, COL4A1, COL5A2, COPS5, CORO1B, COXFA4L3, CPE, CPEB2, CPM, CREB5, CREBRF, CRIP3, CRYZ, CSF1R, CSPP1, CSRP1, CT83, CTHRC1, CTNNA1, CTNS, CTSA, CTSO, CTSS,
CUX1, CXADR, CYB5B, CYP2E1, DAGLB, DAPK1, DAPK3, DARS1, DAZAP2, DCAF11, DCTN2, DDHD2, DDIT3, DDX60, DENND5A, DENND5B, DHX40, DHX58, DIP2A, DISP3, DLGAP4, DLX6, DNAH11, DNAH5, DNAI4,
DNAJC22, DNASE1L1, DOCK6, DOP1B, DPY19L1, DRC3, DSC3, DSCAML1, DSG1, DSG2, DST, DTNA, DTX3L, DUSP10, DUSP8, DYNC2H1, DYNLT3, ECHDC2, ECHDC3, EDIL3, EEF1A2, EFCAB14, EFNA1, EFR3A, EHD2,
EIF4E3, ELF3, ELMO3, ELOC, ELOVL4, ELOVL7, EPS8, ERICH2, ERMAP, ERMN, ERV3-1, ESYT1, EXOC1, EXOC4, EXT1, EYA1, F2R, F8A1, FAAH2, FAM171A1, FAM50A, FAT4, FAXC, FBXL20, FBXO32,
FCHSD1, FGD4, FGF13, FGFR2, FGG, FGGY, FGL1, FIGN, FLNA, FLNC, FLRT3, FMNL2, FNDC3A, FNTA, FOXL1, FOXL2, FOXN3, FRYL, FYRD1, FZD5, FZR1, GABARAP, GAD1, GALNT18, GALT,
GBP2, GCA, GCH1, GCNT3, GGT7, GIT2, GJB1, GJB7, GLI3, GLIS3, GMIP, GNS, GOLM1, GPBP1L1, GPC2, GPC6, GPR137B, GPSM1, GRAMD1C, GRN, GSPT2, GSTT1, GUCY1B1, GULP1, GYG2,
H2AC19, H2AC6, H2BC9, H3-7, HABP2, HAUS4, HBP1, HECTD3, HELZ2, HEMK1, HFE, HIP1R, HLA-DMB, HLA-DPA1, HLA-DRB1, HMGN3, HMGN5, HNF1B, HNF4G, HNMT, HOMEZ, HOXA1, HOXA10, HOXB13, HOXC10,
HOXD9, HPSE, HS1BP3, HSF4, HSPB8, IBSP, IFI44, IFIH1, IFIT2, IFIT3, IFITM3, IFNAR1, IFNAR2, IGBP1, IGSF1, IL10RB, IL20RB, INPP5K, INTS6L, IRF7, IRF8, IRF9, ISG15, ISG20, ITGAV,
ITM2B, ITSN1, JAK1, JMY, KANSL1L, KCND1, KCNH1, KCTD14, KDM4A, KDM6A, KDM6B, KDM7A, KHDRBS3, KIDINS220, KIF20B, KIF21B, KIFAP3, KLF13, KLHDC2, KLHDC7A, KLHL4, LACTB2, LAMC3, LANCL2, LBHD1,
LDOC1, LEPROT, LGALS3, LMCD1, LPP, LRCH2, LRP10, LRRC3, LRRK1, LTB, LURAP1L, MAGEB2, MAGED4, MAN2B1, MAP1LC3B, MAP2K4, MAP4, MAPK8IP2, MAPK8IP3, MARCKSL1, MCAM, MED12, MED15, MEIOC, MEPE,
METTL27, METTL3, MGLL, MIB1, MID1IP1, MIDN, MIER1, MIGA1, MIPOL1, MLLT3, MMAA, MMP24, MOSPD1, MPND, MPP7, MSI2, MSX2, MTCL1, MTCL3, MUC13, MUCL3, MVP, MX1, MXRA7, MYCBP2,
MYD88, MYH10, MYLK, MYOM2, MYSM1, MZF1, NAA30, NAALADL2, NABP1, NALF2, NANOS3, NATD1, NAV2, NBEA, NBEAL1, NCKAP5, NCOR1, NCSTN, NDEL1, NDRG4, NEB, NEDD4, NEK6, NEXN, NFKBIA,
NFKBIZ, NFRKB, NIPAL3, NKX2-1, NLGN3, NME5, NMI, NOB1, NOMO3, NONO, NPC1, NPEPPS, NPPB, NR5A2, NRIP1, NRSN2, NTAQ1, NTN4, NXN, ODAD4, OGT, OLFML2A, OR2A7, OR4C6, OS9,
OVOL2, OXA1L, PAPLN, PAPSS2, PARP12, PARP14, PARP9, PARS2, PAWR, PCDHA12, PCDHA2, PCDHA3, PCDHA4, PCDHA6, PCDHA8, PCDHB1, PCDHB3, PCDHGB2, PCED1B, PDE5A, PECR, PELI1, PEX6, PGBD5, PGM2L1,
PHETA2, PHF20, PHYKPL, PIK3AP1, PIK3R5, PIKFYVE, PIN4, PIP4K2A, PIP4K2C, PKN3, PLA2G4C, PLAAT5, PLCB1, PLCH1, PLD2, PLD5, PLEKHA5, PLOD2, PLPP3, PLS1, PLS3, PLSCR1, PLXNC1, PMAIP1, PML,
PMP22, PNPLA4, POMT1, PON2, POTEF, POU4F1, PPIP5K2, PPP1R13B, PPP1R14A, PPP1R3B, PPP2R5A, PRICKLE1, PRKAB1, PRKAB2, PRKG2, PRKRIP1, PRMT2, PROCR, PROS1, PSMB10, PSMB8, PSMB9, PSME1, PTPN13, PTPN21,
PYGL, RAB11FIP1, RAB18, RAB2B, RAB40B, RAB6B, RAB9B, RABEP1, RALGAPA2, RALGDS, RAP1GAP2, RAP2B, RASEF, RASGRF2, RASGRP3, RASSF2, RASSF6, RBL2, RBPMS, RDH10, REST, RHOBTB3, RIGI, RIPK2, RND1,
RNF138, RNF212, RNF31, RNF38, RNF44, ROS1, RPE65, RPH3AL, RPL7, RPL9, RPP25L, RPS6KA2, RRAGA, RRM2B, RSAD2, RSPH3, RSPRY1, RTL5, RTL8A, RTL8B, RTL8C, SAMD9, SAMD9L, SCAND1, SCN8A,
SCN9A, SCO2, SDC4, SDCBP, SEC61G, SECTM1, SELENBP1, SEMA3A, SEMA3E, SERINC2, SERPINA4, SERPINA6, SETD1B, SFTA2, SGCB, SGK3, SGSM2, SH3BGRL, SHFL, SIAH1, SLC12A9, SLC16A4, SLC16A7, SLC22A17, SLC22A3,
SLC23A3, SLC25A29, SLC35D2, SLC35F5, SLC41A2, SLC44A5, SLC46A3, SLC6A11, SLC6A16, SLC6A3, SLCO2A1, SLFN5, SLTM, SMG6, SMIM10, SMIM10L2B, SMPD1, SNAP23, SNAPC3, SNTA1, SNX16, SNX6, SOD2, SORL1, SOS2,
SOX4, SP100, SP140L, SP9, SPAG7, SPATA20, SPATA6, SPATA6L, SPESP1, SPG11, SPMIP4, SRC, SRGAP2B, SRPX, SSBP2, SSBP3, STARD5, STAT1, STAT2, STAT3, STAT4, STAT6, STAU2, STK31, STK32A,
STOM, STX12, STXBP4, STYX, SUCLG2, SYCP2, SYNPO, SYNRG, SYT1, SYT16, SYTL2, TAS2R38, TBC1D25, TBC1D30, TBC1D9, TBCEL, TBK1, TBX19, TBX3, TCF24, TCP11L2, TDP1, TDRD7, TENM2, TENT5A,
TEP1, TET2, TFDP2, TFPI, TGFB2, TGFBI, TGFBR2, THBS2, TIMD4, TIMP2, TINF2, TLL1, TM4SF18, TMC1, TMEM102, TMEM131L, TMEM176B, TMEM187, TMEM44, TMEM59, TMEM70, TMEM74B, TMPRSS11E, TMSB10, TNFRSF25,
TNFSF10, TNFSF13, TNRC6C, TOX4, TP53INP1, TPCN1, TPGS2, TRAFD1, TRAM1, TRANK1, TRIM10, TRIM21, TRIM23, TRIM4, TRIM66, TRIP11, TRNP1, TRPV1, TRPV4, TSPAN31, TSPAN6, TSPAN8, TTBK2, TTC3, TTLL11,
TUBA1A, TUBB3, TWIST2, TXNDC12, UBE2H, UBE2L6, UBE2M, UBE2W, UBN2, UBR5, UGCG, UNC93A, UPRT, USH1C, USP17L7, USP25, USP30, USP43, USP9X, VAMP5, VAT1, VCPIP1, VEGFC, VNN2, VOPP1,
VPS26B, VPS35, VPS50, VSIG1, WASL, WBP1, WDR11, WDR81, WFDC10B, XAGE1A, XCL1, XKR3, YIPF1, ZBED11, ZBED8L, ZBTB10, ZBTB38, ZBTB44, ZC2HC1A, ZC3H6, ZCCHC7, ZDHHC17, ZEB2, ZFAND1, ZFAND5,
ZFP90, ZFYVE1, ZFYVE26, ZIK1, ZKSCAN1, ZMYM3, ZNF18, ZNF195, ZNF23, ZNF260, ZNF280A, ZNF286A, ZNF382, ZNF395, ZNF426, ZNF462, ZNF471, ZNF518B, ZNF528, ZNF532, ZNF557, ZNF561, ZNF596, ZNF608, ZNF618,
ZNF667, ZNF680, ZNF718, ZNF84, ZNG1A, ZP3, ZPLD1, ZSCAN1, ZSWIM6

Down-regulated or lower (1417):
FASTKD4, NOTCH3, DERL1, ENSA, MAML1, PDE12, MAGEA2, EIF3D, TALDO1, GATA3, SRGN, INCENP, UCK2, PSMD11, KHDC1, RHPN1, ACO2, HSP90AA1, ACBD6, AFG3L2, CSAG1, DENND1A, COPS7B, IP6K1, P2RX5,
PARP6, RHOF, ANKRD27, WRAP73, NOL7, NR0B1, FANCA, ENY2, RNF8, ZNF473, DBF4B, PSMC1, HMGA1, TMEM14A, JRK, ANXA6, PLK4, DENND4B, TINAGL1, ALG3, OSBPL11, RPL18, ITGB5, TSPAN14, MRGBP,
PSMB7, MTBP, UBE2A, SYTL3, HMGB1, EEF1AKMT4, PTPMT1, C12orf57, ETV4, FYN, NCAPD2, MARCHF4, E4F1, TOR4A, CDCA7L, NPTXR, NAA20, ABCB8, ZNF367, HDDC2, MRPL47, ATP5MC3, SMYD2, FANCB, NDUFAF4,
SHC1, AAAS, ZBTB18, OSBP2, RMND5B, NUDT5, DBNDD2, TOB2, METAP1, BCL2L12, SEC11A, CPOX, PRC1, CPAP, H2AZ2, TFDP1, CLN8, HSPA12A, PRPF3, NCAPG2, LSM2, IGFBP6, RPL22L1, ANKRD54, EPS15L1,
COBL, SLPI, CDC7, STK39, ATP5PF, NSUN2, SRRT, CPT1A, TEX2, TPD52L1, WDR83OS, LMBR1, AKT3, SEC13, PSMA4, RTN4, TNIK, CCNI, THEM6, CELSR2, PHF20L1, ZMYND11, THAP4, MFAP1, ARHGAP27,
POLE2, POLE, SLC25A12, HYDIN, FIRRM, ABCF3, MAGEF1, PRKRA, RCN1, SNRPG, MAGEA4, MOK, DVL1, NLRP2, JOSD1, PSMD10, UQCRH, CHTF18, HMGB2, RAD54L2, SLC12A7, LRRC14, NDUFS3, SLC35F2, AFAP1L1,
G6PC3, ESD, SUV39H1, KCNN4, DUT, SLC6A6, MGST1, TMEM38A, PRDX2, CCDC120, RBX1, PTGR1, PFN2, EPOP, LRFN1, TBCA, TAC4, NDUFS6, PLRG1, PSMG3, RPUSD2, SLC35B1, DOLPP1, FBRS, CENPW,
SAMHD1, PPARG, CSAG3, SERPINF2, CHST14, TEDC1, EXOSC9, DHX30, GTPBP3, TRMU, DOK3, DCAF8L2, VASP, PITRM1, UBE2I, MAF1, TOX2, TTC1, CDC42EP4, PMEPA1, MRPL30, DNAJB12, EED, UFD1, CSE1L,
SLC35E1, NAPRT, DUSP4, HUS1, CENPU, TUBB, KLC3, CCNJL, NRARP, API5, SSU72, CCT4, NCF4, ADGRA3, FBXO41, EMC2, LRRC8D, TCF20, ATP5PB, SPCS1, CEP85, FAM43A, ING1, BLVRA, CHCHD3,
KPNB1, RRP7A, ZBED4, ZBTB7A, EIF3L, VDAC3, ALX1, BARD1, EIF2B2, TRMT11, ECD, TECR, CAPN10, SNW1, GTF2H1, AMIGO1, ANKS6, SLC20A1, KIF7, TUBG1, MCM9, PBK, NGRN, SETD2, NPIPA9,
TIMM23, ATXN7L3, SLCO4A1, CPSF1, BIRC5, MLST8, CLTB, MRPL14, ETHE1, MRPL1, CDK1, LSM7, MED6, RNF26, SLC29A1, SYMPK, HERC4, COPZ1, PRR14, UBE2F, HNRNPA3, TMEM74, MALSU1, NASP, EARS2,
COX6C, PLEKHA2, HCCS, PACSIN2, IFT54, SRXN1, NCAPG, DPM1, MCM6, RPL8, MRPL17, SUCLA2, RAD23A, RAD51C, SF3A3, PSMB1, SPDL1, TYMS, PPP5C, GET3, MCFD2, UBFD1, GNA12, UXT, HSPA1A,
RNASEH2B, KNSTRN, JAG2, FEN1, SFI1, MCUR1, EPHA1, SMIM29, ADORA1, PPM1L, SAC3D1, RBBP7, SOX13, NUAK1, STIP1, NDUFAB1, LOXL3, KDELR2, SLC7A11, RFC4, UBE2S, GIPC1, POLRMT, TEN1, HRNR,
ARAP3, PYCR3, TSPYL1, ZNF90, SCRIB, POLD3, HINT1, EIF1AD, TAOK2, PAX6, MCM5, ERCC1, CSNK1E, PFDN6, TMEM259, IGFBP4, SMOX, STOX2, EIF4ENIF1, CACYBP, DNAJC15, PRMT1, COA6, CORO6, ACOXL,
CENPO, GGA1, GLE1, TMEM97, GATD1, HACL2, CALU, TNK2, E2F3, SPCS2, DCLRE1B, MICOS10-NBL1, HAUS3, TCF7, GOSR2, ADGRL2, KIAA1549L, TMEM184A, MORF4L1, FAM131C, E2F6, LRRC8E, GMPPB, BDH1, CDCA2,
DDX39A, C2CD2, MELTF, VDAC2, TFCP2L1, MYADM, MRPS16, ABTB2, MCM10, ZNF7, FANCI, ITGBL1, HEBP2, UTP18, H2AZ1, DGKG, AKT2, NUP107, PSAT1, MED26, NDUFAF2, EXTL2, SEM1, RER1, MMS22L,
PRPF19, SCAMP2, ANXA5, CDC123, LRIG1, TRIP13, EEF1E1, RANBP17, POC1A, NDUFS5, CRTC3, HS6ST1, TWF2, SH3BP4, HNRNPAB, ACTL6A, BCAR3, CDC6, FZD6, SLC25A15, SLC25A32, MTCH1, TSHZ1, SNCA, MST1R,
DCTD, GCLC, PRKCA, PSMC4, MIF4GD, JPT1, PREB, CACNG8, NCBP2, H3-3B, PDHA1, MRPL46, KRT8, CKS1B, PTGFRN, NDUFA6, P2RX2, ASPNAT, KCTD20, ZFP64, GOLT1A, SMARCD2, KIF23, SFRP1, EIF2AK4,
PSMC5, HNRNPF, NUSAP1, TRAIP, RHOC, RPL39L, CLCC1, PEBP1, PIGU, ZMYND19, RFC5, CNOT3, MNS1, PAIP1, DEDD2, DCAF13, DYNC1H1, PEDS1, PPP6R1, FBXL6, SLC39A4, KRT18, PEAR1, SLC45A4, CMAS,
CENPN, KNOP1, MTX2, ACP2, SLC25A17, MRPL40, CIP2A, SLC4A11, DROSHA, DESI2, ST13, TMEM184B, DLST, NME4, FAM32A, GMEB2, ZNG1C, COQ3, TFG, MLF1, ARF1, FBL, AKT1, CHKA, ILF2,
CSTF2T, TBPL1, BACE2, TIMM21, SUGP2, TATDN1, ADGRB2, SLC52A2, SAAL1, SUMO2, RRM1, HACD3, ERH, BUD23, STIL, NFE2L3, SLC9A8, MKRN3, OGDH, CLCN5, SNRPA1, EXOSC5, MIURF, WDR20, ZNF503,
HROB, EIF5, POLR2K, CDCA4, CLNS1A, TMA7, PDCD5, SNRNP40, USP5, BCAS2, SMC6, COL7A1, ATP5MC1, GPSM2, RHOD, MRPL58, CISD1, GCLM, TIMM10, LSM5, ZNF768, RFT1, CUTA, EZH2, U2AF2,
DDX50, SH3BP5, IDH2, ARHGAP39, PLCXD1, TNFRSF1A, PPP4R3C, UBA52, SACK1A, LAMTOR5, NLGN1, NSD1, MPV17L2, AIFM2, RRM2, EXOSC8, CTDSPL, SPRED2, MED4, NUDCD1, FOXE1, ETV5, MYO19, LPCAT2, PIH1D1,
MARVELD1, VPS26A, NLRP2B, PGAM4, MAGEA12, ATOX1, SOCS5, HBS1L, TPM3, CSTB, TMEM216, TUBA1C, USP7, BMP6, SLC1A3, H2AX, TCHP, NDUFA10, ATAD2, CYB561, CCT7, SLC39A7, OLA1, MAPK12, POMGNT2,
RNF180, AHCYL1, TRIM44, SKA3, TRABD, PXDN, TMEM18, RBFA, ALAS1, ZWINT, CLEC2L, PGP, ADCY8, GALNT14, EIF5A2, DCUN1D5, EMC4, USF2, TXLNA, PIGX, PCDH1, LPCAT3, TOMM22, PRMT2IP, KXD1,
KAT8, HSF1, UGT1A7, FCF1, SAMD1, NFYB, NME1, ACOT7, TP53I13, SSBP1, DHX16, GPAA1, TELO2, ATF4, DDX46, ITGB1BP1, BLM, LTBP1, MOGS, WBP11, POLR1D, PPIB, C6orf15, SVEP1, INA,
PTP4A2, UCKL1, DNAJB1, CRKL, ZNF239, ARPC5L, NDUFS8, SERTAD4, GRB2, ZNF22, COX7A2, SUPV3L1, SYN2, ZWILCH, SRMS, PHF5A, SNX25, SETD1A, SOX15, FOXRED2, PDPR, CEBPB, F12, CENPK, ANXA7,
DNAJC21, PPIL1, TBC1D4, WWC3, GRPEL1, NUP153, PDPK1, PTGES3, POLD1, GINS3, RAD54B, KIFC1, CBX2, DNAJC9, ZNF623, PRKAR1B, RBM17, ATP5F1C, IFT52, BAK1, CERS1, MYCBP2, RHOA, MBOAT7, RTEL1,
PARG, CEP128, SMAD6, NOG, RAD18, CRELD2, POLR2H, TRIOBP, PSRC1, BRCA1, GTF3C1, SEPHS2, COA8, GHITM, MDFI, EXOSC4, DONSON, SH3TC2, KLK6, TRMT10C, XPNPEP3, CCNF, KCTD5, GCAT, SF1,
KIF18B, TIRAP, CHD4, CBY1, NDUFV2, TTC13, CCDC47, PLIN4, PYDC1, RRP1B, NSD2, CHRAC1, ASAP2, PDIA6, ALDH16A1, DCAF1, MYEOV, TARDBP, REEP4, DHTKD1, PABPC4L, SNRNP70, ADAM15, PPP1R14B, NT5DC2,
CSF2RA, RNASEH1, PIR, MRM2, NUP62, NR1H2, CBX3, BRD4, AGFG1, RANBP3, TCOF1, NELFCD, NOM1, NCLN, SFSWAP, NDUFB9, IWS1, AHSA1, KLHL17, APEX2, LTO1, INO80C, EIF2B5, TRIB2, MARK3,
PSMB2, PDXDC1, NACC1, WDFY2, AIMP2, MCM4, AP1S1, CCND1, TAMM41, MRPL16, WDR74, TSPAN2, WNK2, PKP2, LMNB2, TOMM6, CHAF1A, AAGAB, ZDHHC3, MTNAP1, IRF2BP1, TXNL4A, SEPHS1, FAH, NDUFS4,
DGKZ, CACNG6, AGPAT5, RPP38, LEF1, NUDCD3, PSMC2, BUB1B, FANCD2, DYRK4, SAR1A, TMEM126A, VANGL1, SLC9A2, BAG5, TNPO2, BCAT2, IMMP1L, TYSND1, UBE2V1, MELK, MTCH2, INHBB, FOXC1, ASF1B,
NDC80, ATP5MJ, IRS2, POLD2, CENPM, MRPL13, ELOF1, MAGEA9B, ATG4B, KIFC2, SACK1H, PTGR3, TCIM, IGFBP2, B4GALNT1, MSL3B, NDUFA12, SURF4, TPD52L2, PCNA, STT3B, SH3BP1, SACK1D, LARP4B, PDS5B,
TMED9, ATXN10, ADNP2, PLCB3, HASPIN, CARD19, EEF1D, COL6A2, AURKB, HOOK2, CASP3, YKT6, PRIMPOL, DVL3, VMA12, PACSIN3, MRPL44, PRMT3, GTPBP4, FASTK, PPT1, GNL2, SLC33A2, BORA, CLMP,
TUBGCP5, PPFIA1, TIMM13, FOXI1, EZR, SEC61B, GNL3, RPS24, TOMM5, MRPL38, DYNC2I2, WDR90, CIPC, PTPRU, RSL24D1, CD2BP2, MRS2, TUBGCP3, IRF2BPL, ARFGAP2, RPL14, MACROH2A1, BRIX1, ATP5MF, GTF2A2,
NADK, MRPS18A, AKAP8, ATP1A4, SLITRK1, XRCC2, COA4, RAD21, TMEM254, BLMH, FOXRED1, SF3B6, PHB1, TRAF7, ANXA8L1, TOR3A, SLC39A9, CDK2AP2, RPL7L1, SAP18, DGAT1, TAF4, SEMG1, GTF3A, UBE2E2,
CARS2, ARHGEF1, OAF, RECQL4, UBE2T, NOP10, TMED10, SLC45A3, KANK1, KCNMB4, GALNT15, CIAO2A, UTP11, ST3GAL1, PROSER2, KIF22, TFAP2C, TICRR, CCNA2, ZNRF3, MRPS22, RTKN, PARVB, NAF1, NR1H3,
ABHD10, DPH5, PSMC3, ARL8B, TONSL, GAS1, EIF2S2, IL4R, CANT1, SPECC1L, BTBD3, PRRG1, SDF2L1, TENT4A, GPR137, ITPKA, RNPS1, NDST3, RPS10, METTL2A, TUSC2, UQCRB, KIF2C, PLXND1, KIFBP,
COL13A1, CUL1, C17orf75, FBXO45, MRPS23, CLCN4, FAM53C, HNRNPA2B1, CTNNBL1, TACC3, NUP210, GALNT10, PSMA1, DYNLL1, OTULINL, GINS4, MRPL51, MAPK13, UBASH3B, ELAVL1, SRP14, DMWD, CENPL, WDR76, CAMK2G,
DHRS11, POLR2D, ABLIM3, IFRD2, CLTC, ESX1, SAP30BP, MICALL1, DDX47, NABP2, CAPN1, VGLL1, TBC1D16, FAM170A, KPNA2, PPP1R16A, CDCA8, GRK2, TSPAN17, MEOX1, PSMA7, UBE3C, COPRS, GDE1, COXFA4,
HDLBP, CHEK2, WASHC5, SKIC8, CMSS1, TXNDC5, CDCA5, HPDL, PASD1, TTLL12, FXR1, AKT1S1, SRP68, DCTN5, RPL30, RBIS, SPOCD1, ADO, NUP205, DAXX, DHPS, B3GNT3, CDC42BPB, CKAP4, MYL12B,
RRP36, E2F1, RAB34, MLH1, ILF3, ATPSCKMT, MANSC1, NOL12, CHCHD10, MTDH, DNAAF5, CMTM7, PPIH, BAIAP2L1, CCDC9B, ACP6, SMG9, REXO2, NHERF1, SUN2, ZNF331, TRIM7, NCAM1, UGT1A4, CD276,
DDX11, DUSP7, ERAP2, PPP2R5C, RPS11, LSM14A, YARS2, BOLA3, ELAPOR2, SAE1, NUP85, E2F8, DECR2, NUP37, SND1, EMG1, TBCD, ATP5PD, ETFA, CMBL, RBBP6, OIP5, MAPKAPK3, PDHX, PAGR1,
APMAP, RPS12, ICOSLG, HSPE1, ESPL1, CCDC61, RUVBL1, RHOBTB2, FUS, TIMM10B, PSMA2, MANEAL, TMEM161A, PPIA, PHKG2, FAR2, TANC2, THUMPD3, UBN1, DHX34, ALG8, TXN2, XRCC3, MSH2, ANKRD9,
NAT8, ICE1, XPO6, MCM8, TMEM71, COX5A, UQCRC2, AKR1C3, SH2D4A, PHB2, CPNE3, ING5, MRPL11, GPR180, KIF15, CCNE1, PFDN2, THOP1, SENP2, PANK2, TRMT112, BAZ1B, PIF1, LSM3, AXL,
SLC39A8, BNIP1, SLC6A17, GTPBP1, SEC22C, RANBP1, MAN1A1, RHNO1, ARIH2, FBXO5, MSH6, BOLA2-SMG1P6, TWSG1, PSMD2, VTA1, C1orf174, TMEM126B, CARD10, ZNF629, MTIF2, ALDH3A2, RANGAP1, GSTM3, EML6, CMC2,
NSMCE4A, COLEC12, PHTF1, PRDX1, PSMA5, NUP50, PPP2R2C, UCN2, SLC5A6, FARSB, SLCO3A1, IGF2BP1, NIT2, STARD7, ABCD1, NUP155, UQCRFS1, NUDT1, MRPL35, MRPL36, FANCG, KCNH5, ISCA2, RNASE7, RAD54L,
HSPA1B, ISYNA1, NCAPH, LSM4, DNER, AAMP, SLC25A19, NEMP1, RPLP1, DYNC1I2, PRDX5, ARL2, FKBP14, CPSF3, PRKCH, PARL, CTSL, GDI2, LITAF, ADGRL1, CKAP5, EIF3M, SIRPA, HNRNPL, EHBP1L1,
NAT10, LARP1, PHKA2, MDC1, ARHGAP10, SNRPE, AGAP1, MAGEB16, ABCG1, NIBAN1, ARPIN-AP3S2, CDC37, ITPK1, PYCR2, CENPX, SPC25, SLBP, CNBP, CBR3, SLC19A1, DLG5, STRN4, CDC16, KIF24, SNRPD2,
HPS5, NECTIN2, PCYT1A, HEXIM1, COA1, GSK3A, LIMCH1, SLIRP, TRERF1, MCF2L, PTK2, LTBP3, RNASE3, CDC42EP1, CENPA, HOXC13, ANKRD13B, SEMA3C, NOC2L, SLX1A, KDELR1, SLC16A3, TRA2B, UPF2, CDK2,
TGM2, EBPL, KCNC4, MTERF3, MDH1, COPE, MRPL49, PRKCQ, PGCKA1, CLIC1, SMIM7, CUL3, FBH1, NUF2, PRR22, MYO18A, STRA6, AKIRIN1, UBR7, FBP1, C19orf53, COX7B, SCD5, TRIR, NDUFC2,
EIF2S1, PUF60, GGCT, HJURP, FKBP2, NELFB, ARL17B, PHGDH, SNRNP25, TMX2, THAP12, POLGARF, GFUS, AUP1, RARG, COL16A1, POLR2F, LAMA4, CDCA7, XRCC6, EXOSC7, SORCS2, MRPS31, ITGB4, DGCR8,
C11orf24, LOXL1, UBP1, NIF3L1, SPPL2A, MRPS15, GADD45GIP1, APIP, PLXNA2, SNU13, SLC1A5, DDB2, TUBE1, USP39, RAD51AP1, EPHB6, ACSS1, POMT2, INTS11, UBQLN4, PTS, MRPS5, SEC24C, CDCA3, TRAPPC3,
VAPA, P2RY2, DEK, CHORDC1, HTATSF1, XK, AURKA, DDIAS, MLF2, TFAM, TMEM40, DMPK, LYPD3, PNKP, ATP5F1E, PRPF38B, KLC1, MRPS34, GMPS, EME1, NDUFA13, AREL1, GTSE1, NDUFA3, RIPK4,
HAT1, BID, NAPSA, HSPA14, RPP25, MCM3, MAGOHB, MEA1, CLASRP, COMTD1, BHLHE41, SCYL1, ORC6, MRPL18, UNC5B, ILKAP, THOC6, C1QTNF1, SNRPD3, PCBD1, PKMYT1, LTBR, INAFM2, TTF2, ANXA11,
POLR3E, RNASEH2A, QPCT, RCCD1, SUV39H2, ABHD15, SLC1A6, PRPS2, ICAM3, ZNF592, EMP2, ALKBH1, FBXO27, PLPP2, SSTR1, STN1, CKAP2
